Organism: Homo sapiens
Source: Enrichr library L1000 Kinase and GPCR Perturbations
Set type: genes differentially expressed after knockdown, knockout, mutation or overexpression of the named gene
Resource: https://clue.io/

Up-regulated or higher (300):
SLC12A9, HEXA-AS1, IL23A, GH2, AVPR1B, HMGCR, GDF11, SNAPC2, ZNF391, NOTCH2NLA, MACO1, SYN3, EVX1, BMP8A, GLP1R, PIMREG, MED25, ELAVL3, SCN2B, ADAMTS8, TES, ASMT, ARL4D, LINC02249, MAP3K13,
ZMYND8, DOCK9, WDR59, SEC22A, GDNF, TONSL, NPHP1, FZR1, ZNF236, RIPPLY3, CHRNB2, MBL1P, ITM2B, RRS1, FANCC, OPRD1, NIPAL3, PA2G4, RHO, AMN, RBMS2, SEMA6C, VPS41, PRICKLE3, ZNF771,
TYW2, ZNF205, VCAN, ZNRF4, AAK1, USP53, LILRA3, GP1BB, MMP25, PRB4, ROS1, SQSTM1, MATN4, TAPT1, ADCY10, IFITM1, OSBPL7, ARAP1, WNT8B, KLF3-AS1, GPR85, FAS, FAM182A, IL17A, PPY2P,
C1orf21, HFE, GJA9, DNAAF11, PAX3, GPR45, HCRTR1, AOC4P, CLCC1, STK38, NOX5, PCDH11Y, IKZF4, SLC16A8, HUNK, NPR2, TCL6, ZBP1, FZD6, PTPRD, CYTH3, EIF3F, ZFY, LOC100286895, GNL3LP1,
EPCIP, LRAT, PCLAF, S100A5, LDAF1, CCT8L2, RPGRIP1, MYL10, ATF6B, LUZP2, SHCBP1L, UBA2, ZFP30, RSU1, PLLP, SLC12A4, OR12D2, SHH, CDC42EP2, FAM182B, ADGRD2, SDK2, KNL1, TRAV8-3, POM121,
PLEKHH3, CABP2, LRRN2, POU2F2, MRTFA, BRD7P3, KNOP1, DPY19L1P1, PCDHGA1, PSKH1, KCNH4, B4GALT1, CADM4, MUC8, DUX4L8, NLGN3, MED16, RAB40A, FOXE3, IGLV6-57, ADORA1, DBT, PLCB3, JRK, SPOUT1,
ADAMTS13, ELSPBP1, CELF1, ACSL6, RPLP2, HMCES, SEC14L4, TBL1Y, SPACA9, KIR2DL2, TMEM144, DOC2A, CDK6, CYP51A1, PTPN21, ROCK1, FBXL18, HGC6.3, STIP1, RPL10, VRTN, CELF3, CDK13, DDR1-DT, MBTD1,
ZNF444, S1PR2, TUT4, FUT5, HSD17B7, CARF, KCNB2, ARVCF, SYNJ2, HNF1A, TUBB4A, EXTL1, FAM215A, ZNF440, VEZT, LOC100287590, EIF3K, CCDC71, ELP6, KANK2, FCHSD2, FOXP3, IFNA6, LOC100129648, JPH2,
ZNF205-AS1, USP49, NCKIPSD, GPR135, HOXB9, CBX3, OR3A2, GFOD2, CNNM1, MAPK8IP3, HMX1, PRKCH, CREBBP, PHC3, LENEP, LRRC37A3, ABO, MASP1, SRC, SYDE1, ABLIM1, MAPK8IP2, HYDIN, KANK1, NMT1,
CACNA1I, B3GNT4, DUX1, ST6GAL1, TLX1, RAPGEF2, SYT5, FHL5, BBC3, HOXD9, P3H4, DBH, CEMP1, SLC27A2, MYL6, SPAG11A, JAK3, REEP2, GDF2, PDCD6, ZSCAN31, PRPF31, MORN1, HYAL4, PCDHB12,
IGHA1, PCDHA10, ZFHX2, NPPA, CACNA1B, WARS2, NTN3, UBQLN4, DKFZP434A062, SIGLEC8, FUZ, DUSP8, NR3C1, GRM8, RPS28, FLCN, TLE6, LRCH3, TAPBP, NEU2, RASA1, CNPY4, ADAMTS7, CNGB3, EDDM3A,
EPN1, EAPP, RECQL5, MYBBP1A, TRA2A, ZSCAN12, MOCS3, FOXC2, RUSC2, CCHCR1, DRD3, PHF20, GLRA1, HAP1, SAP30BP, PCDHGC3, CYLC1, PRSS23, SCML2, TEX15, CPLANE2, GPX5, KRT36, NKX2-5, ZC3H7B

Down-regulated or lower (300):
FBXO41, IL26, CINP, HECW1, LOC100506571, CATSPERB, SOX21, VRK1, FMO6P, RPL37, DNAJC16, MYO7B, TMCO1, GPR107, PANK2, PPM1G, RNF8, AKT1, FFAR2, POLR2A, RPL35, CLBA1, SND1-IT1, DCAF1, DPP3,
MAP2K2, CBX8, PAX7, PTPA, PSMC1, TYMS, TRPC7, AP4S1, CKLF, NSD3, CIZ1, MRE11, PSMD13, SETD3, CCDC134, NRF1, IRAK4, DDX47, ARMH3, RPS13, GCM1, FOXM1, RASA3, THAP4, AMIGO2,
NRL, N4BP2L2-IT2, F2RL2, RPL23A, ZFYVE21, EYA3, CASP3, KLHL18, RNF185, OR1G1, FAM86B1, PRPF18, RRP15, TIMM17A, GABRG3, ZMAT5, MMP20, F2RL3, KRT76, CD5, KLHL28, CFAP74, GK, JAK2, DCAF15,
CCDC7, GOLGA8G, AGR2, FBXL8, OR1D2, RLN2, MIP, ZNF335, KIF5A, EEF1G, ABCB9, SH3TC2, RNF6, ADAMTSL4, DAP, SPTLC3, CDADC1, MCMBP, CAPN10, EXOG, CHRNB1, CAMTA1, BUB1, MAP3K9, CEP55,
DLX4, LBX1, SLC2A4, BAP1, RALGPS1, RFC1, H2BC11, MRPS18C, ANKRD12, FGF3, H4C6, TOP3B, CEP170B, APOOL, LCOR, LMF2, SH3BP2, HEATR3, PVT1, CSTF1, RPS15A, IL7, SMYD5, RNF41, NSFL1C,
SLC35H1, BTRC, IL22, DDAH1, MKI67, RNF40, ARHGEF12, SEC14L3, WASHC5, TPI1, RREB1, ACIN1, DNAH2, TIGAR, DAO, AVPR1A, RASIP1, IQCE, TYK2, EEF1A1, NKX6-1, ERICH1, DZIP1, CTDSP1, OR7E24,
STEAP3, RAP1GAP, COX10, MOS, POLR3F, MON2, CHRNB4, ZNF75D, TAAR2, TRIP11, LOC100134713, SLC24A2, CRYGA, CCN4, CNOT9, MRPS16, RPL32, RPS18, KRTAP2-4, FAM149B1, OR11A1, DAD1, HCFC1, EDA, OR7A17,
ING2, DESI1, HTRA2, USP39, TK1, HMG20B, KRT35, LOC100507424, RBM6, CACNA1G, CARD9, RRH, RORB, GDF15, OR7A10, RCC1L, DGCR8, AANAT, IDH3B, SAGE1, STX2, SZT2, SMYD2, FBXO9, MAP1A,
RPS6, ZWINT, UMPS, SLC35A1, KERA, TECPR2, MAPK8, ZNF324, GABRQ, MYH15, DHPS, PLK4, NF2, ELK1, TMEM238L, DGKQ, TACR1, ABCC9, AP1B1, PDHA2, RORC, CCDC68, LPCAT3, AOPEP, KCNK13,
RFNG, FBXO42, NR2E1, SCNN1D, SPATA6L, RAD51C, INF2, MARK3, ZNF287, ZC3H14, IL36A, COQ6, LOC79015, DCAF8, DNAJA3, SRSF10, RPL9, PGK2, DMP1, TRMO, RHD, ITPK1, CYP4F2, ARG2, OR1F1,
CAV3, PREB, SIVA1, TAS2R14, CBL, ARHGAP26, HCG4B, RNPEPL1, ABCB8, SLC6A5, KCNE1, COQ4, ZNF839, NR2C2, SEMA4C, DCAF4, TAS2R13, PAFAH1B2, SCAND2P, HOOK2, ZNF510, SLC28A1, ZNF41, PI4KB, HTR1B,
SLC25A1, HLCS, SAC3D1, RAB28, OR7C1, TPRKB, PACS2, ELAC2, PHF2, ABRAXAS2, WAS, ZP2, DNAJC8, ZZEF1, DIAPH2-AS1, LUZP4, LGALS4, BAG5, PRPS1L1, XCR1, ROR2, GNPAT, ASIC3, BCL2L2, GPR37L1

Gene set: AKT1 knockdown 96h HCC515
